# NUFIP2

Organism: Homo sapiens
Source: CM4AI KOLF21J CRISPRi Gene Perturbation Atlas, Harmonizome

Up-regulated genes (248):
PENK, NEK7, PF4V1, CHKA, MRGPRX3, SNX20, CELF3, PGR, PITRM1, PTGER2, SFRP1, POMC, LY6L, SDR16C5, CCNA1, SETDB2, PODNL1, BLNK, PIK3C2G, PCDHGC4, IER5L, P2RY13, LGALS4, GGPS1, WWOX,
SPATC1, LRBA, PITPNC1, PCDH12, LIME1, CD160, CSF1R, CLDND2, SRRM1, S100G, NEK9, GP5, USB1, HES4, ZNF222, NR4A3, RPL23A, ADAP2, NEU3, CXCR5, VMO1, MSH6, BABAM2, PCDHB2, CHRD,
TAF9B, OR51M1, CLDN23, HAPLN2, CD70, SPDYC, ENTPD3, SLC6A17, HLA-DMB, MAGEB3, FAM135A, TMEM238, SLC6A5, VPS54, TAS2R5, TFAP2B, KLHL41, ANKMY2, SPMIP11, PCDHGA2, MATN2, NICOL1, PDZK1, PXT1, FAM81B,
RPUSD1, KIAA1586, CHD9NB, C11orf16, TWF2, SHISA3, RPL31, XPNPEP2, OR56B1, MAPK11, LPA, ZNF726, CPHXL, LRWD1, CACNA1H, TEX26, STRIT1, CFAP45, HSBP1, KLK5, BOLL, OAS3, KRT86, TECR, DCAF4L1,
UPK3A, CDNF, HES3, TNFSF9, GFRAL, PANX1, HSD17B7, APOBEC3G, TRPV6, TAS2R46, IKBKB, TSPAN6, TP63, GPR75, SETMAR, IL12RB1, SHE, CD274, FCSK, PSORS1C2, SPMAP1, ARK2C, AGT, TDRD6, EEF1A1,
OR2T8, AKAP17A, PROCA1, ZNF496, DUSP6, ZDHHC3, MS4A6E, CSF3R, PTPRH, DPYSL4, SLC33A2, KLRF1, TRIM74, NOD2, TMCC1, GPRASP2, BTLA, SOX1, WFDC9, AKAP9, RRH, HSPB9, LRTM2, CPLANE2, OLIG1,
TMPRSS4, CWC22, RAB36, MRLN, NFE2, MYPN, SAP30, PRSS33, LOC124902436, NPIPA9, SCG2, PRODH2, NHLH1, TIMM17A, LOXL4, PROX2, RPS6KA2, PRR14, DDN, TMPRSS5, CSAG3, GNAT2, RLIG1, POPDC2, TRIM64B,
NRGN, BCAS1, IHH, RHPN2, PAGE4, PCDH11X, PRSS38, ZNF493, NCBP2AS2, PPP1R3G, APOBEC3C, GAGE10, SLC18B1, RD3, SMIM5, PLB1, ARL2BP, CDK11B, CCDC13, ALDH8A1, ART4, TTLL9, TMEM230, PPIAL4H, LIX1,
TMEM215, MAMLD1, GRHL3, ABCA13, EBF2, BANF2, RAB19, PSMA6, H4C12, PRR29, GPR146, THSD8, DAND5, CPED1, GAD2, SPOCD1, FBN3, C19orf25, SYNGAP1, TRHR, OTP, OR52E5, FHOD3, TMCO2, CLEC4D,
CNRIP1, PROSER2, LOX, ERICH6B, ELOVL3, ZNF594, FPR3, NRAS, TMEM71, P2RX2, CRLF2, SCN10A, B4GALNT2, ABHD15, SLC35G6, CERCAM, SYT15B, CALML6, RASSF10, FAM153A, ANXA8, SMOC2, NOX1
